Organism: Homo sapiens
Source: Harmonizome dataset CMAP Signatures of Differentially Expressed Genes for Small Molecules
Set type: small molecule perturbation
Association: gene-small molecule associations by differential expression of gene following small molecule perturbation
Measurement: gene expression by microarray

Increased expression (99):
- ACRV1 (acrosomal vesicle protein 1)
- ADA2 (adenosine deaminase 2)
- ADORA3 (adenosine A3 receptor)
- ALDH1B1 (aldehyde dehydrogenase 1 family member B1)
- APBB2 (amyloid beta precursor protein binding family B member 2)
- ARHGEF9 (Cdc42 guanine nucleotide exchange factor 9)
- ARL2BP (ARF like GTPase 2 binding protein)
- ASB1 (ankyrin repeat and SOCS box containing 1)
- ATP6V0A1 (ATPase H+ transporting V0 subunit a1)
- ATP7A (ATPase copper transporting alpha)
- BACH1 (BTB domain and CNC homolog 1)
- BTBD8 (BTB domain containing 8)
- BTG2 (BTG anti-proliferation factor 2)
- CCDC71 (coiled-coil domain containing 71)
- CCL20 (C-C motif chemokine ligand 20)
- CD52 (CD52 molecule)
- CD59 (CD59 molecule (CD59 blood group))
- CD84 (CD84 molecule)
- CELSR2 (cadherin EGF LAG seven-pass G-type receptor 2)
- CEP250 (centrosomal protein 250)
- CLCA1 (chloride channel accessory 1)
- COBLL1 (cordon-bleu WH2 repeat protein like 1)
- COL6A1 (collagen type VI alpha 1 chain)
- CRY2 (cryptochrome circadian regulator 2)
- CSF2RA (colony stimulating factor 2 receptor subunit alpha)
- DAPK2 (death associated protein kinase 2)
- DKK2 (dickkopf Wnt signaling pathway inhibitor 2)
- DNAJB12 (DnaJ heat shock protein family (Hsp40) member B12)
- DUSP4 (dual specificity phosphatase 4)
- DYNC2H1 (dynein cytoplasmic 2 heavy chain 1)
- E2F1 (E2F transcription factor 1)
- EMILIN2 (elastin microfibril interfacer 2)
- FCAR (Fc alpha receptor)
- FCGR1A (Fc gamma receptor Ia)
- FEZ2 (fasciculation and elongation protein zeta 2)
- FGL1 (fibrinogen like 1)
- FST (follistatin)
- G3BP1 (G3BP stress granule assembly factor 1)
- GHRHR (growth hormone releasing hormone receptor)
- GRIP2 (glutamate receptor interacting protein 2)
- HCAR3 (hydroxycarboxylic acid receptor 3)
- HNF1B (HNF1 homeobox B)
- HYAL1 (hyaluronidase 1)
- ICOSLG (inducible T cell costimulator ligand)
- IRF5 (interferon regulatory factor 5)
- IZUMO4 (IZUMO family member 4)
- KCNN1 (potassium calcium-activated channel subfamily N member 1)
- KDM8 (lysine demethylase 8 (putative))
- KLF12 (KLF transcription factor 12)
- KLHL20 (kelch like family member 20)
- L3MBTL1 (L3MBTL histone methyl-lysine binding protein 1)
- LARP7 (La ribonucleoprotein 7, transcriptional regulator)
- LILRB2 (leukocyte immunoglobulin like receptor B2)
- LSS (lanosterol synthase)
- LZTS3 (leucine zipper tumor suppressor family member 3)
- MICAL3 (microtubule associated monooxygenase, calponin and LIM domain containing 3)
- MLX (MAX dimerization protein MLX)
- MTA2 (metastasis associated 1 family member 2)
- NBR2 (neighbor of BRCA1 lncRNA 2)
- NDRG2 (NDRG family member 2)
- NFKBIB (NFKB inhibitor beta)
- NPC1 (NPC intracellular cholesterol transporter 1)
- NPEPL1 (aminopeptidase like 1)
- NR2F2 (nuclear receptor subfamily 2 group F member 2)
- OR1D2 (olfactory receptor family 1 subfamily D member 2)
- OXTR (oxytocin receptor)
- PDE4D (phosphodiesterase 4D)
- PER1 (period circadian regulator 1)
- PLA2G15 (phospholipase A2 group XV)
- PLCH1 (phospholipase C eta 1)
- PLSCR3 (phospholipid scramblase 3)
- PSD3 (pleckstrin and Sec7 domain containing 3)
- RAP1GAP2 (RAP1 GTPase activating protein 2)
- RHOH (ras homolog family member H)
- RND1 (Rho family GTPase 1)
- RPL13 (ribosomal protein L13)
- RRP1B (ribosomal RNA processing 1B)
- RTL8A (retrotransposon Gag like 8A)
- SHB (SH2 domain containing adaptor protein B)
- SHMT1 (serine hydroxymethyltransferase 1)
- SIGLEC7 (sialic acid binding Ig like lectin 7)
- SKP2 (S-phase kinase associated protein 2)
- SLC23A2 (solute carrier family 23 member 2)
- SLC35D2 (solute carrier family 35 member D2)
- SMAD3 (SMAD family member 3)
- ST7L (suppression of tumorigenicity 7 like)
- TLN2 (talin 2)
- TMEM63A (transmembrane protein 63A)
- TNFRSF12A (TNF receptor superfamily member 12A)
- TRIM36 (tripartite motif containing 36)
- UBE2I (ubiquitin conjugating enzyme E2 I)
- UBR4 (ubiquitin protein ligase E3 component n-recognin 4)
- USP2 (ubiquitin specific peptidase 2)
- USP22 (ubiquitin specific peptidase 22)
- WDR55 (WD repeat domain 55)
- ZBTB20 (zinc finger and BTB domain containing 20)
- ZFYVE9 (zinc finger FYVE-type containing 9)
- ZNF215 (zinc finger protein 215)
- ZNF821 (zinc finger protein 821)

Decreased expression (99):
EYA3, GSTT1, MAP3K1, CRYGC, XYLT2, ADGRE3, LOC729164, RAPGEFL1, ABCC2, TSC22D4, TLR4, LOC257152, TMEM209, IL12RB1, HOXC8, BRAF, LINC02249, TNNT1, PORCN, IFIT2, SULT1B1, TAS2R1, PBOV1, BMP15, UPK3A,
SMR3A, STX11, KLHL36, SLC25A22, SIGLEC9, ELSPBP1, CNKSR2, SLC12A8, FAM50B, FMO4, PLAT, TRAPPC14, H2AC13, USP5, FAM163A, RFPL1S, UNC93B1, CYP7B1, C5AR1, PMEL, SIK1, FAM120C, MPZ, DGCR11, VWA1,
IGLL3P, CCL21, OCLN, NOD2, IRF2BP1, RFNG, DSPP, JAM3, ME3, CFAP45, EXD3, FBXO40, STMN4, CCDC85C, RNF126P1, PLPPR1, ADGRD2, H3C8, TCTN2, HRH2, MTSS2, H3C11, GSN-AS1, PCDH12, ATP13A2,
DNAAF11, RAB13, DMTN, HOXB9, PDK4, IGKV3-20, TEDC2, EXOSC1, OVGP1, WASF3, TIGD6, MTHFSD, GPR68, ZNF280A, PKIG, CHST8, EPN1, HIVEP3, LIME1, TMEM212, SPEF1, MAP6D1, SLCO1B1, MYOZ3

Gene set: thiamazole-2570
